Gene set: BRD-K77286328_R3904_ASC_24.0_h_10.0_um
Species: Homo sapiens
Database: Harmonizome dataset LINCS L1000 CMAP Signatures of Differentially Expressed Genes for Small Molecules
Set type: small molecule perturbation
Association: gene-small molecule associations by differential expression of gene following small molecule perturbation
Measurement: gene expression by L1000 assay

Increased expression (79):
- GHR (growth hormone receptor)
- RTN2 (reticulon 2)
- ALDH3A2 (aldehyde dehydrogenase 3 family member A2)
- CD74 (CD74 molecule)
- DCLK1 (doublecortin like kinase 1)
- ST18 (ST18 C2H2C-type zinc finger transcription factor)
- PDGFRL (platelet derived growth factor receptor like)
- PDGFD (platelet derived growth factor D)
- TCEA2 (transcription elongation factor A2)
- CES1 (carboxylesterase 1)
- C3 (complement C3)
- FABP4 (fatty acid binding protein 4)
- ABCA8 (ATP binding cassette subfamily A member 8)
- RAB11FIP2 (RAB11 family interacting protein 2)
- HSD17B11 (hydroxysteroid 17-beta dehydrogenase 11)
- PTGER4 (prostaglandin E receptor 4)
- ASPN (asporin)
- IGHM (immunoglobulin heavy constant mu)
- MAFB (MAF bZIP transcription factor B)
- AKR1C3 (aldo-keto reductase family 1 member C3)
- DCN (decorin)
- SVIL (supervillin)
- ATP9A (ATPase phospholipid transporting 9A)
- CX3CL1 (C-X3-C motif chemokine ligand 1)
- TMT1A (thiol methyltransferase 1A)
- H1-10 (H1.10 linker histone)
- ARL4C (ARF like GTPase 4C)
- GABARAPL1 (GABA type A receptor associated protein like 1)
- ADH1B (alcohol dehydrogenase 1B (class I), beta polypeptide)
- CX3CR1 (C-X3-C motif chemokine receptor 1)
- CD93 (CD93 molecule)
- RARRES2 (retinoic acid receptor responder 2)
- MTUS1 (microtubule associated scaffold protein 1)
- SULT1A1 (sulfotransferase family 1A member 1)
- TRD (T cell receptor delta locus)
- AOC3 (amine oxidase copper containing 3)
- CEACAM6 (CEA cell adhesion molecule 6)
- CHRDL1 (chordin like 1)
- ARHGEF3 (Rho guanine nucleotide exchange factor 3)
- COL14A1 (collagen type XIV alpha 1 chain)
- MXRA5 (matrix remodeling associated 5)
- APOD (apolipoprotein D)
- IL1R1 (interleukin 1 receptor type 1)
- FBLN1 (fibulin 1)
- SLCO3A1 (solute carrier organic anion transporter family member 3A1)
- GAS1 (growth arrest specific 1)
- MAN1C1 (mannosidase alpha class 1C member 1)
- IQGAP1 (IQ motif containing GTPase activating protein 1)
- TPP1 (tripeptidyl peptidase 1)
- ALOX5AP (arachidonate 5-lipoxygenase activating protein)
- ANOS1 (anosmin 1)
- IGF1 (insulin like growth factor 1)
- ADD3 (adducin 3)
- ACACB (acetyl-CoA carboxylase beta)
- CSF1R (colony stimulating factor 1 receptor)
- 1060P11.3
- CTSF (cathepsin F)
- NDRG2 (NDRG family member 2)
- C1R (complement C1r)
- ID4 (inhibitor of DNA binding 4)
- NCAM1 (neural cell adhesion molecule 1)
- DMD (dystrophin)
- EFEMP1 (EGF-like fibulin extracellular matrix protein 1)
- SFRP4 (secreted frizzled related protein 4)
- GPM6B (glycoprotein M6B)
- ARHGEF40 (Rho guanine nucleotide exchange factor 40)
- TSPAN7 (tetraspanin 7)
- COL15A1 (collagen type XV alpha 1 chain)
- EPHX1 (epoxide hydrolase 1)
- SYBU (syntabulin)
- CEBPA (CCAAT enhancer binding protein alpha)
- HES1 (hes family bHLH transcription factor 1)
- NIBAN1 (niban apoptosis regulator 1)
- ITM2A (integral membrane protein 2A)
- TRDV3 (T cell receptor delta variable 3)
- NBPF10 (NBPF member 10)
- CLU (clusterin)
- CFD (complement factor D)
- GASK1B (golgi associated kinase 1B)

Decreased expression (70):
- ABCC4 (ATP binding cassette subfamily C member 4 (PEL blood group))
- ACAT2 (acetyl-CoA acetyltransferase 2)
- ACLY (ATP citrate lyase)
- ALCAM (activated leukocyte cell adhesion molecule)
- ALDOC (aldolase, fructose-bisphosphate C)
- AMD1 (adenosylmethionine decarboxylase 1)
- ATP11B (ATPase phospholipid transporting 11B (putative))
- BEX1 (brain expressed X-linked 1)
- BIRC5 (baculoviral IAP repeat containing 5)
- BNIP3 (BCL2 interacting protein 3)
- BOP1 (BOP1 ribosomal biogenesis factor)
- CA12 (carbonic anhydrase 12)
- CCNA2 (cyclin A2)
- CCND1 (cyclin D1)
- CD24 (CD24 molecule)
- CD59 (CD59 molecule (CD59 blood group))
- CDC20 (cell division cycle 20)
- CDKN3 (cyclin dependent kinase inhibitor 3)
- COXFA4L2 (cytochrome c oxidase hypoxia associated subunit FA4L2)
- DDX39A (DExD-box helicase 39A)
- DHCR7 (7-dehydrocholesterol reductase)
- DKK1 (dickkopf Wnt signaling pathway inhibitor 1)
- EBNA1BP2 (EBNA1 binding protein 2)
- ELOVL1 (ELOVL fatty acid elongase 1)
- EREG (epiregulin)
- FABP5 (fatty acid binding protein 5)
- FAM216A (family with sequence similarity 216 member A)
- FKBP11 (FKBP prolyl isomerase 11)
- FOSL1 (FOS like 1, AP-1 transcription factor subunit)
- IDI1 (isopentenyl-diphosphate delta isomerase 1)
- KCNJ16 (potassium inwardly rectifying channel subfamily J member 16)
- LDLR (low density lipoprotein receptor)
- LOX (lysyl oxidase)
- LTF (lactotransferrin)
- MAD2L1 (mitotic arrest deficient 2 like 1)
- MAGED1 (MAGE family member D1)
- MELK (maternal embryonic leucine zipper kinase)
- MSMO1 (methylsterol monooxygenase 1)
- NFIL3 (nuclear factor, interleukin 3 regulated)
- NPM1 (nucleophosmin 1)
- NPY (neuropeptide Y)
- ODC1 (ornithine decarboxylase 1)
- P4HA1 (prolyl 4-hydroxylase subunit alpha 1)
- P4HA2 (prolyl 4-hydroxylase subunit alpha 2)
- PFKP (phosphofructokinase, platelet)
- PGK1 (phosphoglycerate kinase 1)
- PLOD2 (procollagen-lysine,2-oxoglutarate 5-dioxygenase 2)
- PNP (purine nucleoside phosphorylase)
- PTTG1 (PTTG1 regulator of sister chromatid separation, securin)
- RCAN1 (regulator of calcineurin 1)
- RGS4 (regulator of G protein signaling 4)
- SCD (stearoyl-CoA desaturase)
- SERPINE1 (serpin family E member 1)
- SLC16A3 (solute carrier family 16 member 3)
- SLC2A1 (solute carrier family 2 member 1)
- SLC4A4 (solute carrier family 4 member 4)
- SPAG4 (sperm associated antigen 4)
- SYNCRIP (synaptotagmin binding cytoplasmic RNA interacting protein)
- TAGLN (transgelin)
- TFRC (transferrin receptor)
- THBS1 (thrombospondin 1)
- TIMM9 (translocase of inner mitochondrial membrane 9)
- TNFRSF11B (TNF receptor superfamily member 11b)
- TRIP13 (thyroid hormone receptor interactor 13)
- TUBB6 (tubulin beta 6 class V)
- TYMS (thymidylate synthetase)
- UAP1 (UDP-N-acetylglucosamine pyrophosphorylase 1)
- UBE2C (ubiquitin conjugating enzyme E2 C)
- VDAC1 (voltage dependent anion channel 1)
- WSB2 (WD repeat and SOCS box containing 2)
